AD-79-UU60_0.01uM
Homo sapiens, Harmonizome dataset NIBR DRUG-seq U2OS MoA Box Gene Expression Profiles

Dose=0.01uM, Het0016, 20-HETE receptor antagonist targeting CYP4A11 (Novartis, 2727594)

Link: https://pubchem.ncbi.nlm.nih.gov/compound/2727594
Set type: drug perturbation
Association: gene-drug perturbation associations by differential expression of gene following drug perturbation
Measurement: gene expression by RNA-seq

Increased expression (9):
- RPLP2 (ribosomal protein lateral stalk subunit P2)
- APRT (adenine phosphoribosyltransferase)
- UBA52 (ubiquitin A-52 residue ribosomal protein fusion product 1)
- MYL2 (myosin light chain 2)
- NDUFA11 (NADH:ubiquinone oxidoreductase subunit A11)
- NDUFB10 (NADH:ubiquinone oxidoreductase subunit B10)
- GSTP1 (glutathione S-transferase pi 1)
- COX8A (cytochrome c oxidase subunit 8A)
- UQCR11 (ubiquinol-cytochrome c reductase, complex III subunit XI)

Decreased expression (21):
OSTC, HTATIP2, PITPNB, TEDC1, ZFP36L1, UBE2E3, MRFAP1, CENPN, SYVN1, KAT5, PANK3, HERPUD1, SEH1L, GATAD2A, FAF1, SNRPB2, TARDBP, HNRNPA0, FAF2, SURF4, MRPL41
